# LJP006 HS578T 24H-selumetinib-1.11

Organism: Homo sapiens
Source: Enrichr library LINCS L1000 Chem Pert
Set type: genes differentially expressed after treatment with a drug or compound
Resource: https://clue.io/

Up-regulated or higher (74):
ABHD4 ADA ARID5B ASPN ATP1B1 ATXN1 BACE2 BST2 CD58 CD59 CDKN1C CERS6 CFB CRISPLD2 CRYAB CTSH DCN DEPP1 DUSP1 FBLN1 FILIP1L FKBP1B GJA1 GLUL GOLGA8A
GPC4 GSTM3 H2AC6 IFI27 IFI6 IFITM1 IFITM2 IGFBP5 IL32 ISG15 ITGAV LAPTM4B LPL LTBP3 MAF MAPK13 MBNL2 MFAP5 MMP9 MN1 MTSS1 P4HA1 PDIA5 PLAAT3 POLG2
RAB4A RCN1 REEP1 REG1A RPS27L RUNX1 S100A8 SCYL3 SELENOP SLC25A4 SLC6A8 SORBS1 SOX4 SPINK1 SPON2 STOM SYBU TMEM45A TPD52L1 TPST2 TSC22D3 TUBB2A VCAN VTCN1

Down-regulated or lower (124):
RAD51AP1, TYMS, MCM3, CBX5, NT5E, NASP, RPL39L, IGF2BP3, MAP7, PHLDA1, ETV1, CCND1, CDC45, CDCA8, GINS1, STC1, PCSK1, NEK2, UBE2C, TIMELESS, FOSL1, PTPRO, CENPF, GINS3, CDK1,
PLAU, TMPO, NECTIN3, STMN1, DBF4, FANCG, NCAPH, OLFM1, CCNF, NEIL3, MCM7, BUB1, MCM4, AURKB, FOXM1, TRIP13, CDCA4, SFRP1, TLR4, NFIB, ASPM, RFC2, CEP55, FEN1, GABRP,
CCNA2, PSRC1, ZWINT, RRM2, ZC3H14, IARS2, DUSP6, EFHD2, MYBL1, DTL, SERTAD2, LMNB2, DCK, CENPE, NEMP1, RACGAP1, MCUB, RHOBTB3, RNASEH2A, DUT, MCM6, LMO3, CSE1L, DDX3Y, NCAPG2,
SUV39H1, SPRY2, TOP2A, DDX10, PCLAF, CDC25A, FANCI, SNAP25, DSCC1, PNP, CENPU, CDC6, FANCL, RFC5, MELK, RFC3, WNT5A, PDE4B, PCNA, CSTF2T, TACC3, KIF4A, RFC4, MCM5, LMNB1,
STX1A, TFPI2, KIF15, ATAD2, RFWD3, NR2F1, YKT6, MAD2L1, NET1, KRT7, KIF18B, PTPRN2, ASF1B, HJURP, LIG1, MLPH, GINS2, USP1, MCM10, HMGB2, MCM2, CKS1B, HMGB1, UNG
